CPC014 PC3 6H-BRD-U00779237-10.0
Homo sapiens, Enrichr library LINCS L1000 Chem Pert

Set type: genes differentially expressed after treatment with a drug or compound
Resource: https://clue.io/

Up-regulated or higher (109):
TAF6, ATP6V0A1, BDH2, ITSN1, RARB, WFDC8, TFCP2, IGSF3, ID4, CALU, AKAP13, GJB3, E2F1, CBLB, IL22RA1, PRKCI, PPP1R7, LMF2, SLC14A2, HUS1, APAF1, CSTA, BMAL1, NOX4, BAX,
NR4A3, HUNK, CDKL3, NTRK2, DMWD, ITGB4, RADX, IFNW1, FBXL8, TAF1D, MSX1, GART, KCNA3, DKFZP434A062, COCH, LIMCH1, CASQ2, CYP51A1, RIPOR1, CLOCK, TM4SF1, DOCK6, DYRK2, PPFIBP2, CBLL1,
HSPA1L, ZSCAN32, PROM1, PLXNB2, GDF3, NPL, NPTN, CDH6, APMAP, OR10J1, DNASE1L2, TMEM156, PAX8, ZKSCAN4, PTMA, AOX1, AQP4, APOE, ITPR2, PHC1, IDH2, ARIH1, ALMS1, NPAS1, ADCY9,
ANGPT2, COTL1, CACNG4, TGM2, PSG3, F3, ITGA8, CST6, DCAF11, CD207, IGFALS, TG, DPT, DTX2, ALDH3A2, COX7C, DRD1, FAM120A, IER3IP1, ITGB3, FGF18, ID3, KIR3DL1, TBC1D1, CCND2,
CYP2E1, IGF2R, TOX4, CPA2, ST3GAL6, DICER1, NRSN2, CIRBP, EPB41L1

Down-regulated or lower (176):
ABCA5, ABCA6, ABCD2, ABCF1, ABCF2, ACTB, ACTL8, ADAM11, ADAM22, AGPAT4, AGRP, AJAP1, AMACR, AMDHD2, ANGPTL2, ANKRA2, ANKRD10, ANO1, ANO2, ANXA5, APOM, AQP1, ARHGAP25, ARHGAP44, ARID5B,
ARMC9, ASMT, ASMTL-AS1, ATP8B4, ATXN7L1, AURKA, B3GALNT1, BABAM2, BAIAP2, BCAN, BHLHE40, BMP7, BMS1, BNIP3L, BSPRY, BTG3, BTK, CA4, CALCA, CALU, CAMK1G, CASP3, CCDC9, CCHCR1, CCL5,
CCN2, CCNT2, CCR9, CCT6A, CCT8, CD180, CD84, CDC37, CDK14, CENPC, CENPM, CEP135, CERS4, CHI3L1, CHIC2, CLDN11, COL5A1, COPS7A, COPZ2, CPD, CREBBP, CROCC, CSF3R, CTNND1, CTRL,
CXCR4, CYP27B1, DAG1, DAXX, DCTD, DDX4, DEPDC1, DEPDC5, DGKG, DHX34, DMAC2L, DNAJA3, DNALI1, DOC2B, DOK5, DPYSL3, EDA, EDNRB, EED, EGFR, ELAC1, EML3, EPB41L2, ERAP1, FAM13A,
FAM149B1, FCER1G, FDFT1, FHL2, FKBP4, FOXC2, FOXG1, FOXO1, FTCD, FUT3, FUT7, G3BP1, GAS2, GJB1, GJC2, GLP2R, GMPR2, GNAS, GNG11, GOSR2, GSK3A, GUCA1A, GYPA, HBS1L, HCG4B,
HDAC6, HEG1, HELZ, HEMK1, HFE, HIKESHI, HNF4G, HNRNPH2, HROB, HSPH1, ICAM1, IGHM, JMJD6, JPT2, KAT6A, KIF14, KIF5C, KLHL21, LRP10, LRRC15, LYRM1, MAMLD1, MAP2K5, MELK, MTERF3,
NNT, PHGDH, PLCB3, PPAT, PSPH, PTPN6, RAB3GAP1, RAC2, RHOV, RPN1, RXYLT1, S100A13, SH3BP5, SKIC2, SLC35A1, SMNDC1, SORBS3, STAT3, STAT5B, TMCO1, TRMT5, USP14, WASHC5, ZNF586, ZNF783,
ZNHIT2
